Set: LJP005 HEPG2 24H-XMD16-144-0.12
Species: Homo sapiens
Database: Enrichr library LINCS L1000 Chem Pert
Set type: genes differentially expressed after treatment with a drug or compound
Resource: https://clue.io/

Up-regulated or higher (72):
- ACTN1 (actinin alpha 1)
- ADAMTS1 (ADAM metallopeptidase with thrombospondin type 1 motif 1)
- AKAP12 (A-kinase anchoring protein 12)
- AKAP13 (A-kinase anchoring protein 13)
- ANKRD11 (ankyrin repeat domain 11)
- ANXA3 (annexin A3)
- CCDC92 (coiled-coil domain containing 92)
- CD40 (CD40 molecule)
- CFD (complement factor D)
- COL4A5 (collagen type IV alpha 5 chain)
- CXCL8 (C-X-C motif chemokine ligand 8)
- DDX21 (DExD-box helicase 21)
- DLK1 (delta like non-canonical Notch ligand 1)
- EDEM1 (ER degradation enhancing alpha-mannosidase like protein 1)
- FABP4 (fatty acid binding protein 4)
- FOXO1 (forkhead box O1)
- GARRE1 (granule associated Rac and RHOG effector 1)
- GFOD1 (Gfo/Idh/MocA-like oxidoreductase domain containing 1)
- GSTM3 (glutathione S-transferase mu 3)
- ICAM2 (intercellular adhesion molecule 2)
- IFI27 (interferon alpha inducible protein 27)
- IGF2BP3 (insulin like growth factor 2 mRNA binding protein 3)
- IL6 (interleukin 6)
- IL6ST (interleukin 6 cytokine family signal transducer)
- ISG15 (ISG15 ubiquitin like modifier)
- ITGAV (integrin subunit alpha V)
- KDM6A (lysine demethylase 6A)
- KRT23 (keratin 23)
- LPAR2 (lysophosphatidic acid receptor 2)
- MAP1B (microtubule associated protein 1B)
- MBNL2 (muscleblind like splicing regulator 2)
- MT1M (metallothionein 1M)
- MT1X (metallothionein 1X)
- MT2A (metallothionein 2A)
- MYCBP2 (MYC binding protein 2)
- NOS3 (nitric oxide synthase 3)
- NRGN (neurogranin)
- PAPSS1 (3'-phosphoadenosine 5'-phosphosulfate synthase 1)
- PDLIM5 (PDZ and LIM domain 5)
- PDPK1 (3-phosphoinositide dependent protein kinase 1)
- PIP (prolactin induced protein)
- PLPP3 (phospholipid phosphatase 3)
- PPBP (pro-platelet basic protein)
- PRKACB (protein kinase cAMP-activated catalytic subunit beta)
- PRRC2C (proline rich coiled-coil 2C)
- PXDN (peroxidasin)
- QSOX1 (quiescin sulfhydryl oxidase 1)
- RAB31 (RAB31, member RAS oncogene family)
- RBM25 (RNA binding motif protein 25)
- RGCC (regulator of cell cycle)
- S100P (S100 calcium binding protein P)
- SAT1 (spermidine/spermine N1-acetyltransferase 1)
- SLC2A3 (solute carrier family 2 member 3)
- SOX4 (SRY-box transcription factor 4)
- SRGN (serglycin)
- STK17A (serine/threonine kinase 17a)
- TACC1 (transforming acidic coiled-coil containing protein 1)
- TAOK3 (TAO kinase 3)
- TFF1 (trefoil factor 1)
- TFPI (tissue factor pathway inhibitor)
- TGM2 (transglutaminase 2)
- TIMP1 (TIMP metallopeptidase inhibitor 1)
- TM4SF1 (transmembrane 4 L six family member 1)
- TNFRSF10B (TNF receptor superfamily member 10b)
- TOP1 (DNA topoisomerase I)
- TUBA1A (tubulin alpha 1a)
- TUBB6 (tubulin beta 6 class V)
- USP9X (ubiquitin specific peptidase 9 X-linked)
- VAT1 (vesicle amine transport 1)
- VCL (vinculin)
- XIST (X inactive specific transcript)
- YWHAB (tyrosine 3-monooxygenase/tryptophan 5-monooxygenase activation protein beta)

Down-regulated or lower (68):
- ASPA (aspartoacylase)
- CADM1 (cell adhesion molecule 1)
- CALB1 (calbindin 1)
- CCN3 (cellular communication network factor 3)
- CCNF (cyclin F)
- CCR2 (C-C motif chemokine receptor 2)
- CD34 (CD34 molecule)
- CDC25A (cell division cycle 25A)
- CDC45 (cell division cycle 45)
- COL3A1 (collagen type III alpha 1 chain)
- COL5A2 (collagen type V alpha 2 chain)
- CXCL14 (C-X-C motif chemokine ligand 14)
- DSCC1 (DNA replication and sister chromatid cohesion 1)
- E2F2 (E2F transcription factor 2)
- EDNRB (endothelin receptor type B)
- EIF5A (eukaryotic translation initiation factor 5A)
- ESRP1 (epithelial splicing regulatory protein 1)
- GALNT6 (polypeptide N-acetylgalactosaminyltransferase 6)
- GINS2 (GINS complex subunit 2)
- GRB7 (growth factor receptor bound protein 7)
- H2BC8 (H2B clustered histone 8)
- HERPUD1 (homocysteine inducible ER protein with ubiquitin like domain 1)
- HLA-DQA1 (major histocompatibility complex, class II, DQ alpha 1)
- HLA-DQB1 (major histocompatibility complex, class II, DQ beta 1)
- IGF1 (insulin like growth factor 1)
- IGL (immunoglobulin lambda locus)
- IL10RA (interleukin 10 receptor subunit alpha)
- IMPA2 (inositol monophosphatase 2)
- INPP4B (inositol polyphosphate-4-phosphatase type II B)
- IRF8 (interferon regulatory factor 8)
- JADE2 (jade family PHD finger 2)
- KDM5D (lysine demethylase 5D)
- KLK11 (kallikrein related peptidase 11)
- LRRC17 (leucine rich repeat containing 17)
- LTF (lactotransferrin)
- MCM5 (minichromosome maintenance complex component 5)
- MCM6 (minichromosome maintenance complex component 6)
- MOXD1 (monooxygenase DBH like 1)
- MS4A6A (membrane spanning 4-domains A6A)
- NME4 (NME/NM23 nucleoside diphosphate kinase 4)
- NRCAM (neuronal cell adhesion molecule)
- NT5DC2 (5'-nucleotidase domain containing 2)
- PCOLCE (procollagen C-endopeptidase enhancer)
- POLE2 (DNA polymerase epsilon 2, accessory subunit)
- POSTN (periostin)
- PTP4A3 (protein tyrosine phosphatase 4A3)
- PTPRZ1 (protein tyrosine phosphatase receptor type Z1)
- RPL39L (ribosomal protein L39 like)
- SERPINF1 (serpin family F member 1)
- SLC1A4 (solute carrier family 1 member 4)
- SLC27A2 (solute carrier family 27 member 2)
- SLC47A1 (solute carrier family 47 member 1)
- SPON1 (spondin 1)
- SPR (sepiapterin reductase)
- ST3GAL5 (ST3 beta-galactoside alpha-2,3-sialyltransferase 5)
- TMEM176B (transmembrane protein 176B)
- TMSB15A (thymosin beta 15A)
- TNC (tenascin C)
- TNNT1 (troponin T1, slow skeletal type)
- TPBG (trophoblast glycoprotein)
- TPSAB1 (tryptase alpha/beta 1)
- TPSB2 (tryptase beta 2)
- TSPYL5 (TSPY like 5)
- TXNDC9 (thioredoxin domain containing 9)
- VAV3 (vav guanine nucleotide exchange factor 3)
- VCAM1 (vascular cell adhesion molecule 1)
- YME1L1 (YME1 like 1 ATPase)
- ZFP36L2 (ZFP36 like 2 zinc finger CCCH-type)
